# niclosamide-4136

Organism: Homo sapiens
Source: Harmonizome dataset CMAP Signatures of Differentially Expressed Genes for Small Molecules
Set type: small molecule perturbation
Association: gene-small molecule associations by differential expression of gene following small molecule perturbation
Measurement: gene expression by microarray

Increased expression (99):
- AMOTL2 (angiomotin like 2)
- ANXA1 (annexin A1)
- AREG (amphiregulin)
- ARHGEF2 (Rho/Rac guanine nucleotide exchange factor 2)
- ARHGEF28 (Rho guanine nucleotide exchange factor 28)
- ASNS (asparagine synthetase (glutamine-hydrolyzing))
- ATF3 (activating transcription factor 3)
- BHLHE40 (basic helix-loop-helix family member e40)
- BIRC3 (baculoviral IAP repeat containing 3)
- BTG1 (BTG anti-proliferation factor 1)
- CCL27 (C-C motif chemokine ligand 27)
- CCNG2 (cyclin G2)
- CD52 (CD52 molecule)
- CD55 (CD55 molecule (Cromer blood group))
- CDC42EP1 (CDC42 effector protein 1)
- CDC42EP3 (CDC42 effector protein 3)
- CEBPB (CCAAT enhancer binding protein beta)
- CEBPG (CCAAT enhancer binding protein gamma)
- CHAC1 (ChaC glutathione specific gamma-glutamylcyclotransferase 1)
- CLCN6 (Cl-/H+ antiporter 6)
- CLDN1 (claudin 1)
- CUL7 (cullin 7)
- CYP1A1 (cytochrome P450 family 1 subfamily A member 1)
- CYP1B1 (cytochrome P450 family 1 subfamily B member 1)
- DDIT3 (DNA damage inducible transcript 3)
- DDIT4 (DNA damage inducible transcript 4)
- DLX2 (distal-less homeobox 2)
- DUSP4 (dual specificity phosphatase 4)
- DUSP6 (dual specificity phosphatase 6)
- EGR1 (early growth response 1)
- ETV5 (ETS variant transcription factor 5)
- FKBP8 (FKBP prolyl isomerase 8)
- FRMD4B (FERM domain containing 4B)
- GADD45A (growth arrest and DNA damage inducible alpha)
- GTPBP2 (GTP binding protein 2)
- H3C2 (H3 clustered histone 2)
- HBEGF (heparin binding EGF like growth factor)
- HERPUD1 (homocysteine inducible ER protein with ubiquitin like domain 1)
- IL21R (interleukin 21 receptor)
- INHBE (inhibin subunit beta E)
- INSIG1 (insulin induced gene 1)
- JUND (JunD proto-oncogene, AP-1 transcription factor subunit)
- KLF6 (KLF transcription factor 6)
- KLHL24 (kelch like family member 24)
- KLK13 (kallikrein related peptidase 13)
- KRT24 (keratin 24)
- LAMC2 (laminin subunit gamma 2)
- LARP6 (La ribonucleoprotein 6, translational regulator)
- LDLR (low density lipoprotein receptor)
- LIF (LIF interleukin 6 family cytokine)
- LPIN1 (lipin 1)
- LSS (lanosterol synthase)
- LTBP4 (latent transforming growth factor beta binding protein 4)
- MAFF (MAF bZIP transcription factor F)
- MAP1B (microtubule associated protein 1B)
- MIA2 (MIA SH3 domain ER export factor 2)
- MMP13 (matrix metallopeptidase 13)
- MYC (MYC proto-oncogene, bHLH transcription factor)
- NBR2 (neighbor of BRCA1 lncRNA 2)
- NCOR2 (nuclear receptor corepressor 2)
- NEDD9 (neural precursor cell expressed, developmentally down-regulated 9)
- NFIL3 (nuclear factor, interleukin 3 regulated)
- NIBAN1 (niban apoptosis regulator 1)
- NUPR1 (nuclear protein 1, transcriptional regulator)
- PCK2 (phosphoenolpyruvate carboxykinase 2, mitochondrial)
- PER1 (period circadian regulator 1)
- PHLDA1 (pleckstrin homology like domain family A member 1)
- PLCD1 (phospholipase C delta 1)
- PLK3 (polo like kinase 3)
- PLLP (plasmolipin)
- PPP1R15A (protein phosphatase 1 regulatory subunit 15A)
- PSPH (phosphoserine phosphatase)
- RELB (RELB proto-oncogene, NF-kB subunit)
- RERE (arginine-glutamic acid dipeptide repeats)
- RND1 (Rho family GTPase 1)
- S100A7 (S100 calcium binding protein A7)
- SLC6A9 (solute carrier family 6 member 9)
- SLC7A11 (solute carrier family 7 member 11)
- SLC7A8 (solute carrier family 7 member 8)
- SLCO4C1 (solute carrier organic anion transporter family member 4C1)
- SMAD3 (SMAD family member 3)
- SMOX (spermine oxidase)
- SPRY4 (sprouty RTK signaling antagonist 4)
- SPTLC3 (serine palmitoyltransferase long chain base subunit 3)
- SRCAP (Snf2 related CREBBP activator protein)
- TEX14 (testis expressed 14, intercellular bridge forming factor)
- TGFBI (transforming growth factor beta induced)
- TGIF1 (TGFB induced factor homeobox 1)
- TLR2 (toll like receptor 2)
- TNFAIP3 (TNF alpha induced protein 3)
- TNFRSF11B (TNF receptor superfamily member 11b)
- TRIB1 (tribbles pseudokinase 1)
- TRIB3 (tribbles pseudokinase 3)
- ULK1 (unc-51 like autophagy activating kinase 1)
- VEGFA (vascular endothelial growth factor A)
- VLDLR (very low density lipoprotein receptor)
- WIPI1 (WD repeat domain, phosphoinositide interacting 1)
- ZFP36L1 (ZFP36 like 1 zinc finger CCCH-type)
- ZNF446 (zinc finger protein 446)

Decreased expression (98):
- ADGRA3 (adhesion G protein-coupled receptor A3)
- ADTRP (androgen dependent TFPI regulating protein)
- APLP1 (amyloid beta precursor like protein 1)
- B3GNT1
- BMP4 (bone morphogenetic protein 4)
- BRINP3 (BMP/retinoic acid inducible neural specific 3)
- BRIP1 (BRCA1 interacting DNA helicase 1)
- C1orf115 (chromosome 1 open reading frame 115)
- C1orf159 (chromosome 1 open reading frame 159)
- CA2 (carbonic anhydrase 2)
- CCDC69 (coiled-coil domain containing 69)
- CCNE1 (cyclin E1)
- CCNE2 (cyclin E2)
- CD83 (CD83 molecule)
- CFAP69 (cilia and flagella associated protein 69)
- CLDND1 (claudin domain containing 1)
- COCH (cochlin)
- CWF19L1 (CWF19 like cell cycle control factor 1)
- CYP26A1 (cytochrome P450 family 26 subfamily A member 1)
- DIPK1A (divergent protein kinase domain 1A)
- DLEU2 (deleted in lymphocytic leukemia 2)
- DOLK (dolichol kinase)
- DTL (denticleless E3 ubiquitin protein ligase adapter)
- DYRK3 (dual specificity tyrosine phosphorylation regulated kinase 3)
- EFNA3 (ephrin A3)
- EMSY (EMSY transcriptional repressor, BRCA2 interacting)
- ERCC6L (ERCC excision repair 6 like DNA helicase)
- EXOSC9 (exosome component 9)
- FAM30A (family with sequence similarity 30 member A)
- FCHSD2 (FCH and double SH3 domains 2)
- FEN1 (flap structure-specific endonuclease 1)
- FHOD1 (formin homology 2 domain containing 1)
- GDAP1 (ganglioside induced differentiation associated protein 1)
- GNG13 (G protein subunit gamma 13)
- GPR19 (G protein-coupled receptor 19)
- HELLS (helicase, lymphoid specific)
- HMGB3P1 (high mobility group box 3 pseudogene 1)
- HOXA4 (homeobox A4)
- HOXA5 (homeobox A5)
- HSPA1L (heat shock protein family A (Hsp70) member 1 like)
- IRF2BP1 (interferon regulatory factor 2 binding protein 1)
- IRX5 (iroquois homeobox 5)
- KANSL1L (KAT8 regulatory NSL complex subunit 1 like)
- KCNN2 (potassium calcium-activated channel subfamily N member 2)
- KCNN4 (potassium calcium-activated channel subfamily N member 4)
- KCNS1 (potassium voltage-gated channel modifier subfamily S member 1)
- KCNS3 (potassium voltage-gated channel modifier subfamily S member 3)
- LOC202181
- LOC730101 (uncharacterized LOC730101)
- LZTS3 (leucine zipper tumor suppressor family member 3)
- MAP3K6 (mitogen-activated protein kinase kinase kinase 6)
- MCM10 (minichromosome maintenance 10 replication initiation factor)
- MFSD12 (major facilitator superfamily domain containing 12)
- MTRF1 (mitochondrial translation release factor 1)
- NAP1L2 (nucleosome assembly protein 1 like 2)
- NDRG4 (NDRG family member 4)
- NIPAL2 (NIPA like domain containing 2)
- NME5 (NME/NM23 family member 5)
- OTUB2 (OTU deubiquitinase, ubiquitin aldehyde binding 2)
- PCDHA6 (protocadherin alpha 6)
- PCDHB8 (protocadherin beta 8)
- PDE8B (phosphodiesterase 8B)
- PIM2 (Pim-2 proto-oncogene, serine/threonine kinase)
- PLCG2 (phospholipase C gamma 2)
- POP1 (POP1 ribonuclease P/MRP subunit)
- POPDC3 (popeye domain cAMP effector 3)
- PPIF (peptidylprolyl isomerase F)
- PPP4R3B (protein phosphatase 4 regulatory subunit 3B)
- PRR15L (proline rich 15 like)
- RAD51AP1 (RAD51 associated protein 1)
- RGS2 (regulator of G protein signaling 2)
- RIBC2 (RIB43A domain with coiled-coils 2)
- RIPPLY3 (ripply transcriptional repressor 3)
- RLN1 (relaxin 1)
- RLN2 (relaxin 2)
- RNPEPL1 (arginyl aminopeptidase like 1)
- RTL10 (retrotransposon Gag like 10)
- SCRN3 (secernin 3)
- SLC16A6 (solute carrier family 16 member 6)
- SLC46A3 (solute carrier family 46 member 3)
- SNAPC2 (small nuclear RNA activating complex polypeptide 2)
- SOBP (sine oculis binding protein homolog)
- SPATA2L (spermatogenesis associated 2 like)
- SPOUT1 (SPOUT domain containing methyltransferase 1)
- SUV39H2 (SUV39H2 histone lysine methyltransferase)
- SYCP2 (synaptonemal complex protein 2)
- SYNC (syncoilin, intermediate filament protein)
- TLR5 (toll like receptor 5)
- TMEM51 (transmembrane protein 51)
- TPST2 (tyrosylprotein sulfotransferase 2)
- TRAF2 (TNF receptor associated factor 2)
- TRMU (tRNA mitochondrial 2-thiouridylase)
- UNC119 (unc-119 lipid binding chaperone)
- USB1 (U6 snRNA biogenesis phosphodiesterase 1)
- ZDHHC14 (zDHHC palmitoyltransferase 14)
- ZMYM3 (zinc finger MYM-type containing 3)
- ZNF35 (zinc finger protein 35)
- ZNF586 (zinc finger protein 586)
